LJP008 MCF7 24H-UNC669-10
Homo sapiens, Enrichr library LINCS L1000 Chem Pert

Set type: genes differentially expressed after treatment with a drug or compound
Resource: https://clue.io/

Up-regulated or higher (30):
- PIK3R1 (phosphoinositide-3-kinase regulatory subunit 1)
- CXCL12 (C-X-C motif chemokine ligand 12)
- GPC3 (glypican 3)
- H2AZ2 (H2A.Z variant histone 2)
- TNFRSF21 (TNF receptor superfamily member 21)
- LAPTM4B (lysosomal protein transmembrane 4 beta)
- EFS (embryonal Fyn-associated substrate)
- PEG10 (paternally expressed 10)
- AKAP13 (A-kinase anchoring protein 13)
- HOXC6 (homeobox C6)
- TCF4 (transcription factor 4)
- HOXC10 (homeobox C10)
- PMP22 (peripheral myelin protein 22)
- CUX1 (cut like homeobox 1)
- TACC1 (transforming acidic coiled-coil containing protein 1)
- CD36 (CD36 molecule (CD36 blood group))
- MAGEA6 (MAGE family member A6)
- PLAAT3 (phospholipase A and acyltransferase 3)
- MGP (matrix Gla protein)
- DKK1 (dickkopf Wnt signaling pathway inhibitor 1)
- QKI (QKI, KH domain containing RNA binding)
- DCLK1 (doublecortin like kinase 1)
- SCGB2A2 (secretoglobin family 2A member 2)
- FABP4 (fatty acid binding protein 4)
- MID1 (midline 1)
- DNAJA3 (DnaJ heat shock protein family (Hsp40) member A3)
- PDE4B (phosphodiesterase 4B)
- MAGEA3 (MAGE family member A3)
- MTA1 (metastasis associated 1)
- PLAGL1 (PLAG1 like zinc finger 1)

Down-regulated or lower (29):
- ADH5 (alcohol dehydrogenase 5 (class III), chi polypeptide)
- TBC1D9B (TBC1 domain family member 9B)
- TXNDC9 (thioredoxin domain containing 9)
- CETN2 (centrin 2)
- MAPKAPK5 (MAPK activated protein kinase 5)
- CXCL10 (C-X-C motif chemokine ligand 10)
- XPO7 (exportin 7)
- SLC25A14 (solute carrier family 25 member 14)
- SLC43A3 (solute carrier family 43 member 3)
- IL13RA2 (interleukin 13 receptor subunit alpha 2)
- SAT1 (spermidine/spermine N1-acetyltransferase 1)
- ACSL3 (acyl-CoA synthetase long chain family member 3)
- VDAC1 (voltage dependent anion channel 1)
- RFNG (RFNG O-fucosylpeptide 3-beta-N-acetylglucosaminyltransferase)
- TBC1D31 (TBC1 domain family member 31)
- CEMIP (cell migration inducing hyaluronidase 1)
- TM4SF1 (transmembrane 4 L six family member 1)
- C6orf62 (chromosome 6 open reading frame 62)
- CEACAM5 (CEA cell adhesion molecule 5)
- PLPP3 (phospholipid phosphatase 3)
- SDC4 (syndecan 4)
- CXCL11 (C-X-C motif chemokine ligand 11)
- TSPAN8 (tetraspanin 8)
- FAIM (Fas apoptotic inhibitory molecule)
- TANK (TRAF family member associated NFKB activator)
- IFT74 (intraflagellar transport 74)
- CXCL1 (C-X-C motif chemokine ligand 1)
- MMP3 (matrix metallopeptidase 3)
- ALDH7A1 (aldehyde dehydrogenase 7 family member A1)
